Organism: Rattus norvegicus
Source: Enrichr library DrugMatrix
Set type: genes differentially expressed in rat or human cells and tissues after a compound
Resource: https://ntp.niehs.nih.gov/drugmatrix/

Up-regulated or higher (310):
Abra, Acadl, Acadm, Acadvl, Acta2, Adamts1, Adprhl1, Adra1b, Adra2b, Agl, Aifm1, Ak3, Akr1b1, Akt2, Alas1, Alb, Alpk3, Anpep, Anxa2, Apobec1, Apoc1, Aqp7, Arcn1, Arf5, Arhgap21,
Arhgap8, Arhgef7, Arid2, Asic3, Atf3, Atp1b1, Atp5mc1, Atp5mf, Atp6v1f, Bach1, Banf1, Baz1b, Bola1, Bola3, Brd2, Bsg, Btg2, C20h6orf136, Ca14, Cavin2, Cavin3, Ccng1, Ccr5, Cdv3l1, Cep85,
Chrac1, Clic2, Clic5, Clpp, Cmbl, Coa5, Cops9, Coq10a, Coq7, Cox10, Cox17, Cox6a2, Cox7a2l, Cox7b, Cox8b, Crat, Cstb, Ctdsp1, Ctsh, Cuta, Dars1, Dctpp1, Ddi2, Ddit4l, Ddx1,
Decr1, Dennd4b, Depp1, Desi2, Dgcr6, Dhrs7c, Dio1, Dnajc15, Dnajc8, Dnlz, Dusp11, Efnb3, Ehd2, Eif4ebp1, Exosc4, Fabp4, Fahd2a, Fam111a, Fam98a, Fdx2, Fgf9, Fh, Fmc1, Folr1, Fuom,
Gatad2b, Gc, Ghdc, Git2, Glod5, Gnb1, Golga7, Gpc1, Gpr21, Gpx3, Grpel1, Gsta2, H1f0, Habp4, Hadh, Hadhb, Hand1, Hccs, Hcfc1r1, Hddc2, Higd2a, Hp, Hsd17b10, Hspa8, Iars1,
Id1, Idh3g, Iqsec2, Isca2, Isyna1, Itga7, Itgb1bp2, Jun, Kat2b, Katnbl1, Kcna2, Kcnt1, Kdelr1, Kgd4, Khdc4, Khk, Klc4, Lamp1, Lamtor1, Lamtor4, Ldhb, Lgals1, Lias, Lix1l, Lmcd1,
LOC685548, Luc7l2, Mat2b, Mbd3, Mcrip2, Mdh2, Med21, Mfn1, Mfn2, Mgp, Mpc1, Mrpl14, Mrpl16, Mrpl28, Mrpl32, Mrps14, Mrps16, Mrps18b, Mrps25, Mrps5, Mrps9, Msrb1, Nap1l4, Napg, Naxe,
Ndufa10l1, Ndufa3, Ndufa5, Ndufaf8, Ndufb8, Ndufs2, Ndufs7, Ndufv2, Nedd8, Nfkb1, Nipsnap1, Nlgn2, Nnt, Nptxr, Numb, Obscn, Pabir1, Pccb, Pcsk6, Pdcd6, Pdk1, Pdlim3, Per1, Perp, Pfdn1,
Pfdn5, Phldb1, Phospho1, Pi4ka, Pip5k1c, Pitpnm1, Pklr, Plaat3, Plcg1, Plxnb1, Pmvk, Poglut3, Ppa1, Ppp1r14c, Prdx1, Prkra, Prodh1, Prph, Prxl2b, Psma4, Psmb10, Psmb3, Psmb4, Psmb7, Psmc4,
Psmd11, Psmd12, Psmd13, Psmd2, Psmd3, Psme1, Ptcd3, Pth2r, Ptp4a3, Pts, Rabl6, Rai14, Raly, Rapsn, Rd3l, Rfx7, Rgr, Rnf10, Rnh1, Rpl32, Rpl35a, Rpl39, Rpl6, Rps10, Rps17,
Rps3a, Rps6, Rrad, S100a1, S100a4, Sae1, Samm50, Sap18, Sar1b, Sars1, Scn7a, Sdhb, Selenop, Septin2, Shmt2, Sirt5, Slc25a20, Slc4a3, Slco2b1, Smtn, Stmp1, Stx4, Sycn, Tarbp2, Tbca,
Tcea3, Tfam, Timm13, Timp2, Timp4, Tle5, Tmem134, Tmem14c, Tmem212, Tmem223, Tmem256, Tmem38a, Tmem82, Tnfsf12, Tnni3, Tob2, Tpm1, Trap1, Trappc6a, Trim63, Ttn, Txlnb, Txn1, Txndc12, Ubqln4,
Unc119, Unc5a, Uqcc2, Usf2, Usp2, Vdac2, Vps29, Wbp2, Ypel3, Ywhag

Down-regulated or lower (290):
Acaa2, Acad8, Acads, Acot13, Acsl1, Acta1, Actn2, Actr10, Adora3, Adsl, Akt1, Alkbh3, Anp32e, Anxa1, Anxa5, Ap1s2, Ap2m1, Apoo, Arf4, Arl2bp, Arl6ip5, Arl8b, Atp2b1, Atp5f1a, Atp5f1c,
Atp5f1d, Atp5mc2, Atp5pb, Atp5po, Bag3, Baiap2, Bcap31, Bckdk, Bmpr2, Bpnt1, Bri3, Btbd1, Bzw2, C17h6orf62-ps1, C1qbp, Calm2, Canx, Casq2, Cav1, Cav3, Cavin1, Ccdc80, Ccn2, Ccnd2, Cd48,
Cd74, Cdc42, Cdc50a, Cfl1, Ciao2b, Cisd1, Ckm, Cltc, Clu, Cnn3, Col4a1, Col4a5, Col6a1, Copb2, Cox14, Cox5a, Cpd, Cpt1b, Cs, Csrp1, Ctsd, Cul3, Cxxc5, Cycs, Dab2ip,
Dcn, Ddx6, Dlat, Dlc1, Dstn, Dusp3, Dusp7, Ece1, Echs1, Ehd1, Eif5b-ps1, Eln, Emc10, Fblim1, Fbxw5, Fermt2, Fhl1, Fhl2, Fth1, Fundc1, Fyttd1, G0s2, Gabarap, Gbe1, Gfm1,
Gja1, Glul, Gspt1, Gtf2h5, Hhatl, Hibadh, Hmga2, Hmgn1, Hnrnpa1, Hnrnpk, Hnrnpm, Hsbp1, Hspa5, Hspb6, Hspb7, Ibsp, Idh3a, Igfbp5, Igfbp6, Immt, Inhbe, Inpp5a, Irf2bpl, Irf7, Itgb1,
Jup, Kank1, Klhl41, Lamb2, Ldha, Ldhal1, Lgals3bp, Lhfpl6, Lman1, LOC690109, Ltbp4, Lum, Marcks, Mgat3, Mlip, Mrfap1, Mrpl17, Mrps7, Mtm1, Myh9, Myl3, Mylk3, Napa, Ndufb10, Ndufb11,
Ndufb5, Nexn, Nfib, Nid2, Nisch, Npm1, Nrep, Ola1, P4hb, Pacc1, Palm2akap2, Pcbp1, Pcca, Pde4dip, Pdia3, Pdk2, Pdp1, Pecam1, Pecr, Penk, Pfkm, Pgam1, Pgap6, Pgk1, Pitpnb,
Pitrm1, Pkp2, Plec, Plekhb2, Pln, Plpbp, Plpp3, Pmpca, Popdc2, Ppfibp1, Ppp1r3c, Ppp2cb, Ppp2r1b, Prpf6, Psma5, Ptpn11, Pxdn, Rab11b, Rab11fip5, Rab6a, Rack1, Rad23b, Rangrf, Rbm39, Rbm8a,
Rbpms2, Rcan2, Rere, Retsat, RGD1561181, Rnase4, Rnpep, Rpl10, Rpl10a, Rpl23, Rpl29, Rps15, Rps19, Rps8, Rpsa, Rtl8a, S100a16, Scn1b, Sdcbp, Sdhd, Sec11a, Secisbp2l, Selenof, Selenow, Serf2,
Sh3bgr, Slc2a4, Slc38a2, Sln, Smad5, Smpd1, Snw1, Snx3, Sod1, Sod2, Sorbs1, Sorbs2, Sparc, Sparcl1, Spink8, Spop, Sptbn1, Stard7, Stmn1, Sulf2, Dst, Sypl1, Tacr1, Tagln, Tagln2,
Tceal8, Tceal9, Tcp1, Tfrc, Tgm2, Thada, Tmod1, Tmod3, Tnni3k, Tns1, Tomm22, Tpm2, Tpm4, Tpt1, Tsc22d1, Tsc22d4, Tspan3, Ttc13, Tuba1b, Tubb4b, Tubb5, Uba2, Ube2b, Ubl3, Ugp2,
Uqcrc2, Uqcrh, Uso1, Usp14, Vdac3, Vegfa, Vim, Vps51, Wdr13, Wls, Wsb2, Ybx3, Ywhah, Zeb1, Zfp36l1

Gene set: Sparteine-225 mg/kg in Water-Rat-Heart-3d
